Organism: Homo sapiens
Source: Enrichr library HDSigDB Human 2021
Set type: gene signatures collected for Huntington's disease research
Resource: https://www.hdinhd.org/

Genes (234):
ANXA2P2, SDSL, LMNA, BIRC2, PDPK2P, SFT2D3, SLC25A19, CSNK1A1, NUMA1, ADA, KCNA3, CSF3R, TOB1, RELA, SMPDL3A, QKI, NSUN5, TUBB6, TAPBP, GRB2, IER3, FGR, DUSP1, RP2, PFKFB4,
JAK1, PAX8, CCM2, H4C11, RASSF5, AGRN, PLA2G15, CD3G, MARCHF1, RB1, LTB4R, MGLL, IFI30, H4C4, SLC29A3, CHST13, HESX1, VRK3, DOK2, NPL, GMPR, CTSV, H4C9, CLEC2D, PLBD2,
EHMT1, TIMP1, HPS3, ADAP2, EGR1, LGALS1, RPS6KB2, OLIG1, DCXR, RASAL1, PHACTR1, ACTB, ARID3A, ABHD12, CDK5RAP3, SLC26A6, SLC37A2, H4C8, ZFAND6, GALK1, SLX1B, LAIR2, GIT2, CDC42EP3, ALG1L2,
B4GAT1, RGS12, AMD1, H4C1, CNPY3, SHB, OAS2, CTNNB1, SCAMP2, BTG2, DHRS9, H4C14, CFP, C5AR1, TIA1, SPATA20, RRBP1, AGPAT2, EEPD1, SIGLEC24P, AGAP3, TAGAP, CCDC112, LRRC25, MTSS1,
CXCR4, DOK3, SLFN5, ACOT1, RASSF4, TCIRG1, DPEP2, ACOT2, CYSLTR1, DDAH2, APOBR, CPEB4, PRPF6, GNA12, H4C2, CTSL, RAB3IL1, PLEKHB2, PASK, SLC49A3, SLC27A3, TMUB2, PGAM4, RASSF7, UHMK1,
PTTG1IP, H4C15, CACNA2D3, ARHGAP30, NAMPT, WASHC2A, ITGB1, MERTK, SEMA4A, LGMN, CDK11A, METRNL, CUEDC1, ENTPD6, H4C16, NSUN5P2, JAML, CEP68, UCP2, GRINA, IER5L, CRTAP, EMP1, PIK3R5, PPDPF,
SLC3A2, SDR39U1, CNN2, WBP1L, FOS, MPP1, CAMKK2, SSH1, ALG1, EHD4, H4C13, ANXA5, OPN3, IRF2BP2, FYN, CIMAP1B, SLC67A1, SIGLECL1, CTDSP1, KIAA0930, MDFIC, GSTM2, NAGK, GPX1, SF3B1,
TSPAN4, H4C12, CD14, HM13, PLXNC1, PYGO2, SLX1A, ST3GAL1, PGAM1, DCPH1, ACOT9, CYTH4, TNFRSF1B, TYMP, MMP19, BMP2K, ZNF467, LOXL3, PPM1K, LSP1, PDPK1, LPAR6, SLC43A2, AVPI1, ADORA3,
DDX47, ASAH1, PTPRC, ID2, CMKLR1, GRN, ATP6V0C, DUSP6, CTSD, ARHGAP27, DBR1, UBL7, SIGLEC1, AMFR, PMP22, USF2, SLC35F6, CDK11B, PHYKPL, H4C3, ACTG1, WASHC2C, IP6K2, JUP, IL6R,
TM6SF1, H4C5, LAIR1, GPR162, DMXL2, TBC1D2, ANXA2, H4C6, THBS1

Gene set: Genes Up-Regulated In Friedreich Ataxia Markers In Blood Of Asymptomatic Genetic Carriers GSE30933
Study: GSE30933
